Organism: Homo sapiens
Source: Enrichr library RNAseq Automatic GEO Signatures Human
Set type: genes differentially expressed between conditions of a GEO RNA-seq study

Up-regulated or higher (250):
COL6A2, CTDSPL, SELENBP1, RPS5, SLC17A5, LTA4H, SULF2, SLC43A1, PDE7B, SNAP23, ZNF106, EFR3A, ARHGEF2, CBFB, CHMP1B, NPHP3, IPO5, DNAJC30, AC013461.1, MSRB3, GGTA1P, ARMCX2, DNAJC21, PUM3, TBX15,
CDC27, STK38, TEX261, TEF, TMEM109, IMPA2, ARHGAP10, DSE, AGMO, MME, MNAT1, ADAMTS9, LHX8, CDC42EP2, ETF1, ZCCHC24, IPO4, TSHZ3, KREMEN1, FYCO1, SLC2A4RG, MYLIP, SERTAD3, CHRAC1, RPS2,
CFH, CRISPLD2, KLF4, MAN2A1, PABPC4, MYC, ANO6, PMP22, MSC, EYA4, CLIC2, PAX9, IFRD2, HADHA, ESYT1, BAK1, CHSY1, ADAMTS17, CRYBG3, LDLRAP1, SEC11A, MEST, C1QTNF6, HAS2, COL6A1,
SH3PXD2A, LAMA4, PPRC1, SLC30A6, SEC24D, SPG21, LUM, SLC6A2, CAST, G3BP1, RPL23A, KIF1C, CD34, SLFN5, PDGFRB, COLGALT1, RNF144B, ITGA5, SSR3, PLEKHG3, QARS, RPL4, ITGA9, ADGRD1, STK3,
IGFBP4, MYADM, DLG1, MIDEAS, DCAF6, BLMH, RNF6, ITIH5, PRDX6, MYO1C, ID3, GLT8D2, MSX1, NPM3, HDLBP, CNKSR3, ANXA6, BMPR1A, MRGPRF, NOP14, CCDC3, GGT5, IGF2R, CDC25B, RBMS2,
SERTM1, DNAJC2, CAT, RP11-500M8.7, SHKBP1, MUL1, CUL4A, BABAM2, LRRN1, EPHB4, RARA, ITGA8, AHCY, COL5A3, TEAD2, C19orf48P, FGL2, TEAD3, AOPEP, LINC00680, ARNT, COL1A1, KCNS3, GRN, ECPAS,
CREG1, LAMC1, WWTR1, ZNF581, WNT11, UGP2, CTDSP2, SGCD, ANTXR2, SDHD, DIPK2A, PARVA, ELK1, MTG1, ZDHHC16, TMEM64, USO1, FAM120A, SPATS2L, SDC2, ANTXR1, ENPP1, OLFML2A, STK38L, TMEM123,
PEDS1, UTP14A, YAP1, NID1, SLC25A5, TGFBR3, LRRC75A, ARHGAP24, B4GALT1, WIPI1, HSPE1-MOB4, TMTC1, KIF16B, ICMT, BNIP2, XPNPEP1, COL6A3, PDGFRL, FBLN1, MRPS10, NPTX2, LAMA2, ARHGAP42, ARSJ, ABCA6,
FBXL7, RREB1, PRKG1, YBX3, CD2, EPB41L2, PDE4D, CLN6, BAG2, GDE1, SVIL, OXA1L, EHD4, AP3B1, RCN1, S100A4, LOXL2, SLC4A2, PTGFRN, COG2, EIF3K, EDNRA, LMNA, CLEC3B, RPL28,
HOXB13, CRTAP, REST, VCL, EIF3E, ATF7, EMILIN3, RPLP0, PTK7, NEK9, PIEZO1, MYH3, AKR7A2, AQP1, PHYHD1, OSTC, TRAM2, GUCD1, AIMP2, MAGT1, TCF12, ZDHHC7, EEF2, IMPDH2, RBMS3

Down-regulated or lower (250):
ACD, ACTL6B, ADCY5, AGAP2, AKAP12, AMN1, ANKRD13B, ANKRD24, ANKRD36, AOAH, AP3B2, APBA2, APBB3, ARHGAP21, ARHGAP33, ARHGDIG, ARK2C, ATP6V1G2, B3GNT4, BNIP3, BRSK1, BTBD8, C2CD4C, CA12, CALY,
CAMK2B, CASC3, CASKIN1, CCNA1, CDHR3, CDK5R1, CDKN2D, CELF3, CELF4, CELF6, CEND1, CENPV, CEP15, CHD5, CHRNB4, CKMT1B, CORO1A, CORO2B, COX5BP6, CRHR2, CSDC2, CYP46A1, CYRIA, DCK, DDX25,
DHRS13, DISP2, DLL3, DNAJB5, DNMT3B, DOC2B, DPF1, DRD4, DSCAML1, DUSP26, DUSP8, ELFN2, EML2, ENC1, ENO1, EPB41L1, EPHA10, EPHA8, EPS8L1, EVL, FAM110C, FAM162A, FAM219A, FAM241B, FAM86B1,
FAR2P3, FAXC, FBXL16, FCHO1, FCHSD2, FGF11, FHDC1, FN3K, FNBP1L, FNDC11, FRMD5, FUT3, GDPD5, GIPR, GLS2, GNG2, GOLGA7B, GPR137C, GPR173, GPRIN1, GPRIN3, GRIA2, GRIA4, HAPLN2, HBEGF,
HCN3, HDAC5, HDAC9, HPCA, HPS4, IL11, INPP5J, INSM1, KBTBD11, KCNH6, KCNJ4, KCTD13, KDM2B, KIAA0408, KISS1R, KRTAP5-1, LIG1, LINGO1, LINGO3, LLNLF-187D8.1, LMNTD2, LMTK1, LMTK3, LRP8, LRRC37A4P,
LRRTM3, MANEAL, MAP3K10, MAPRE2, MATCAP1, MCF2L, ME3, MGAT5B, MIR1199, MKRN3, MLLT11, MMP24, MNMIP1, MPP3, MTND5P1, MYCN, NACAD, NALF1, NAPB, NDRG4, NEFM, NEUROG2, NFASC, NGEF, NKAIN1,
NOL4L, NRGN, NYAP1, ONECUT2, OPRL1, PABPC1L2B, PAFAH1B3, PAK6, PCP4L1, PCSK6, PDIA2, PDZD4, PDZD7, PFKFB4, PFKP, PIP5KL1, PITHD1, PIWIL2, PLCH2, PLPPR3, PODXL2, POU2F2, POU6F1, PPM1J, PPP2R5B,
PRKCZ, PRR12, PRR36, PRRT2, PSPHP1, RAB3A, RAB6B, RALGPS1, RAP1GAP2, RAPGEF5, RASD2, RASGRP2, RASSF7, RELL2, REM2, RGS8, RP11-33B1.1, RP11-465B22.3, RP5-1187M17.10, RPS6KA6, RPS6KL1, RUFY2, RUNDC3A, RUSC2, SAMD10,
SAMD14, SBK1, SCN2A, SCRT1, SEMA7A, SH2D3C, SHANK1, SIPA1L3, SLC25A29, SLC2A1, SLC6A7, SLC9A6, SMIM10L2A, SMPD3, SOWAHB, SOX4, SPNS2, SPTBN4, ST8SIA2, STOX2, STX1A, SYN1, SYNGR1, SYNGR3, SYT5,
TARBP1, TBC1D30, TFR2, TMEM179, TMEM191A, TMSB15A, TNXB, TRIB2, TRIM7, TTC9B, TUBB3, ULK2, WSB1, XKR7, YPEL4, ZBBX, ZCCHC12, ZDHHC11B, ZNF382, ZNF415, ZNF441, ZNF519, ZNF540, ZNF608, ZNF821

Gene set: Mrnaseq Huntington Ipsc-Derived Neural GSE95343 1
Study: GSE95343
